Organism: Rattus norvegicus
Source: Enrichr library TG GATES 2020
Set type: genes differentially expressed in rat or human cells and tissues after a compound
Resource: https://toxico.nibiohn.go.jp/english/

Genes (1578):
Aagab, Aamdc, Aard, Aass, Abat, Abcc2, Abcc3, Abcc8, Abcc9, Abcd3, Abcg5, Abhd1, Abhd14a, Abhd2, Abhd4, Ablim1, Abracl, Abtb3, Acacb, Acat1, Dap, Acbd4, Acer3, Ackr3, Acot12,
Acot9, Acp3, Acsl1, Acsm2, Acss3, Actc1, Actg2, Actn1, Adam10, Adam6, Adam8, Adck5, Adcy4, Adcy5, Add3, Adgrb1, Adgre1, Adgrf5, Adgrg2, Adgrl4, Adgrv1, Adh7, Adhfe1, Adipor2, Adra1b,
Adra2b, Adrb2, Adtrp, Aebp1, Aebp2, Afdn, Afg1l, Afm, Afmid, Afp, Agfg1, Agmo, Agpat3, Agtr1a, Agtrap, Agxt, Aida, Aif1, Aig1, Ajuba, Ak2, Akap13, Akr1b1, Akr1b15, Akr1c1,
Akr1c12, Akr1c14, Akr1c3, Akr7a3, Alad, Aldh18a1, Aldh1a1, Aldh1a2, Aldh1a3, Aldh1a7, Aldh1l2, Aldoa, Alkbh2, Amdhd2, Ammecr1l, Amot, Amotl1, Anapc2, Anapc5, Ang, Angptl3, Angptl6, Ankfy1, Ankrd1, Ankrd10,
Ankrd44, Ano7, Ano9, Anxa1, Anxa11, Anxa2, Anxa3, Anxa4, Anxa5, Anxa7, Dao, Aoc1, Aox1, Ap1s2, Apaf1, Apbb1ip, Apcs, Apln, Aplnr, Apmap, Apoa2, Apoa4, Apobec1, Apoc2, Apoc4, Apol7b-ps1,
Apol9a, Apom, Apon, App, Appl1, Aprt, Aqp1, Aqp7, Aqp9, Arf3, Arhgap1, Arhgap11a, Arhgap15, Arhgap17, Arhgap28, Arhgap30, Arhgap9, Arhgdia, Arhgdib, Arhgef16, Arhgef2, Arid5b, Arih1, Arl10, Arl11,
Arl2bp, Armc1, Armcx1, Armcx2, Armcx3, Arpc1b, Arpc4, Arpc5, Arpp19, Arrb2, Arrdc1, Arsa, Arsb, Asah1, Asah2, Asb14, Asns, Aspg, Aspn, Atf7ip, Atg16l2, Atg4b, Atl3, Atp11c, Atp1b1,
Atp5if1, Atp6v1d, Atp8a1, Atp9a, Atrn, Atxn7l1, Awat1, Axl, B3galnt1, B4galt5, Bak1, Bambi, Basp1, Bbox1, Bbs7, Bcat1, Bckdha, Bcl10, Bdh1, Bex3, Bex4, Bgn, Bhlhe22, Bicd2, Birc2,
Bkgd, Bltp2, Bmf, Bmp5, Bok, Borcs8, Brd9, Btbd3, Btg2, Btg3, Bub1b, C11h3orf70, C18h18orf54, C1qa, C1qb, C1qc, C1qtnf2, C1rl, C2cd2l, C5ar1, C5l1, C8g, C8h11orf71, Ca3, Ca5a,
Cab39, Cab39l, Cabcoco1, Cacna1f, Calm3, Calu, Camk2d, Cap1, Capg, Capn2, Capn5, Caprin1, Caprin2, Carmil1, Casp1, Casp2, Casp8, Cblc, CBM2, Ccdc120, Ccdc68, Ccdc80, Ccl11, Ccl19, Ccl20,
Ccl21, Ccl26, Ccn2, Ccn3, Ccng1, Ccng2, Ccni, Ccno, Ccnyl1, Cct7, Cd14, Cd200, Cd24, Cd276, Cd300a, Cd33, Cd38, Cd3e, Cd4, Cd44, Cd47, Cd48, Cd53, Cd5l, Cd63,
Cd74, Cd83, Cd9, Cd99, Cdc23, Cdc42ep1, Cdc42ep5, Cdc42se1, Cdca5l1, Cdca7, Cdh11, Cdk19, Cdk2ap2, Cdkl2, Cdo1, Cdt1, Cdyl2, Celf5, Cemip, Cenpv, Cep70, Cers6, Ces1d, Cfd, Cgn,
Chac2, Chd1l, Chd3, Chic1, Chpt1, Chsy1, Cidea, Cideb, Cimap1b, Cisd1, Cited2, Ckap4, Cks2, Clcn3, Cldn10, Cldn4, Cldn6, Cldn7, Clec10a, Clec11a, Clec12a, Clec14a, Clec2d2l2, Clec4a1, Clec4a3,
Clec7a, Clic1, Clip2, Cln5, Cln6, Clpx, Clu, Cma1, Cmtm3, Cndp1, Cnksr3, Cnn2, Cnn3, Cnpl, Cobll1, Col11a1, Col12a1, Col18a1, Col1a1, Col1a2, Col3a1, Col4a1, Col4a2, Col4a5, Col5a1,
Col5a2, Col6a1, Col6a2, Col6a3, Colec11, Colec12, Comp, Comtd1, Coq10a, Coro1a, Cotl1, Cox16, Coxfa4l3, Cpe, Cpq, Cpxm2, Cr1l, Creg1, Creld2, Crem, Crip1, Crlf2, Cry1, Cryab, Crybg2,
Crym, Csf1r, Csf2ra, Csf3r, Csrp2, Ctbp2, Ctc1, Cthrc1, Ctla2a, Ctnna1, Ctps2, Ctsd, Ctsl, Ctss, Ctsz, Cttn, Cttnbp2nl, Cxadr, Cxcl12, Cxcl16, Cxcl6, Cxcr4, Cyb561, Cyba, Cybb,
Cygb, Cyp1a1, Cyp1a2, Cyp1b1, Cyp26a1, Cyp26b1, Cyp2a2, Cyp2d3, Cyp2d4, Cyp2j3, Cyp2t1, Cyp2u1, Cyp39a1, Cyp3a9, Cyp4f4, Cyp4f5, Cyp8b1, Cyrib, Cystm1, Dab1, Dag1, Dbn1, Dbndd2, Dbt, Dcakd,
Dcdc2a, Dclk1, Dcn, Dctd, Dctn1, Dcxr, Ddb1, Ddb2, Ddhd1, Ddhd2, Ddr2, Ddx49, Ddx60, Decr1, Decr2, Dennd2a, Dennd6a, Dipk2a, Dlgap1, Dnaja1, Dnaja3, Dnajc3, Dok2, Dph5, Dpp4,
Dpp7, Dpp8, Dpy19l3, Dpys, Dpysl2, Dram1, Dsg2, Dspp, Dstl1, Dusp1, DYNLT1A, Dyrk2, E2f8, Ecm1, Ecscr, Edem1, Edn1, Eeig1, Eeig2, Efemp2, Efhd1, Efna5, Efnb1, Egr1, Ehd4,
Lbp, Eid2, Eif1ax, Eif4b, Eif4e3, Eif4ebp3, Elapor1, Elf1, Elk4, Elmo2, Elovl2, Elovl5, Elovl6, Emc9, Emp1, Emp2, Emp3, Enc1, Endod1, Entpd5, Eogt, Ep400, Epb41l2, Epb41l5, Epcam,
Ephb4, Ephx1, Epn2, Eppk1, Erap1, Ermp1, Ero1b, Errfi1, Esr1, Etfb, Etfrf1, Ethe1, Etnk2, Ets2, Evi2a, Evi2b, Evl, Exo5, Exoc6b, Exosc5, Ext1, Extl1, Ezh2, Ezr, F11r,
F2r, Fabp1, Fabp12, Fabp2, Fabp4, Fabp7, Fads3, Fahd1, Fam114a1, Fam171a1, Fam180a, Fam220a, Fam3c, Fam76a, Far1, Farp1, Fasn, Fat1, Fblim1, Fbn1, Fbn2, Fbxo46, Fbxo6, Fbxo8, Fbxw17,
Fcer1g, Fcgr3a, Fem1b, Fer1l5, Fermt3, Fgf1, Fgfr1, Fgl2, Fhl1, Fhl2, Filip1l, Fitm2, Fkbp10, Fkbp1a, Flna, Flot2, Flrt2, Flvcr2, Fmo5, Fn3k, Pfas, Fntb, Foxh1, Foxk2, Foxn3,
Fpgs, Fsd1l, Fstl1, Ftcd, Fxyd2, Fxyd3, Fxyd5, Fxyd6, Fyb1, Fyn, Fzd2, G0s2, Gaa, Gabbr2, Gabrp, Gadd45b, Galk2, Gas6, Gask1b, Gata6, Gbp2, Gca, Gcdh, Gch1, Gchfr,
Gdf15, Gemin8, Get1, Ggct, Ghrl, Git1, Gjb1, Gjb2, Gldc, Glipr1, Gls, Gls2, Glt8d1, Glyat, Glyctk, GM13377, GM9833, Gnai2, Gnai3, Gnat3, Gnb1, Gng12, Gng2, Gnmt, Gnpda1, Gnpnat1,
Golt1a, Gorab, Gpat4, Gpc3, Gpld1, Gpm6b, Gpnmb, Gpr137b, Gprasp2, Gprasp3, Gprc5c, Gpsm3, Gpt, Gpt2, Gpx2, Gpx3, Gpx7, Gpx8, Grb10, Gria3, Grk5, Grk6, Grn, Gsr, Gsta3,
Gsta4, Gstm3, Gstm4, Gstm7, Gstp1, Gstp3, Gstt3, Gstz1, Gucy1a1, Gucy1b2, Gucy2c, Gulo, Gusb, Gys2, H2al2l, H2az1, Haao, Hacl1, Hagh, Hao1, Hao2, Hat1, Hck, Hdhd3, Heph,
Hexb, Hey1, Hhip, Hid1, Hinfp, Hip1, Hk1, Hmgcr, Hmgcs2, Hmgn3, Hnrnpa1, Hpcal1, Hpgd, Hprt1, Hsd11b1, Hsd17b13, Hycc2, Hykk, Ica1, Icam1, Id1, Id4, Ifi27l2a, Ifi30, Ifit3,
Ifitm1, Ifitm2, Ifitm3, Ifngr1, Ifngr2, Ift74, Ift81, Igdcc4, Igf2bp2, Igf2bp3, Igf2r, Igfals, Igfbp2, Igfbp3, Igfbp7, Igsf6, Ihh, Ikbkb, Il13ra2, Il15, Il1a, Il1rap, Il2rg, Il33, Il3ra,
Ildr2, Inhba, Inhbb, Inhbc, Inhbe, Inmt, Insig2, Ints6l, Iqcc, Iqgap1, Iqgap3, IQSCHFP, Irf1, Isg20, Islr, Isy1, Itga7, Itga8, Itgal, Itgav, Itgb1, Itgb2, Itgb3bp, Itgb6, Ivd,
Jak2, Jam2, Jpt1, Jun, Junb, Kcnh1, Rerg, Elk3, Kcnk5, Kctd15, Kdelr3, Kdr, Khdrbs3, Khk, Kif23, Kifap3, Kifc3, Kitlg, Klf11, Klf15, Klf2, Klf4, Klf6, Klf9, Klhdc8a,
Kmo, Kmt5a, Krt18, Krt19, Krt87, Kyat3, Kynu, L3hypdh, Lama5, Lamb1, Lamc1, Lamc2, Laptm5, Lasp1, Lat, Lbhd2, Lcn2, Lcp1, Ldhb, Lgals1, Lgals2, Lgals3, Lgals3bp, Lgmn, Lhx2,
Lig1, Limch1, Lin7a, Lin9, Lmcd1, Lmna, Lmnb1, LOC100910424, LOC100910973, LOC100911946, LOC100912449, LOC100912469, LOC100912602, LOC102547700, LOC102548267, LOC102550606, LOC102550824, LOC102551211, LOC102551473, LOC102552343, LOC102553883, LOC102554026, LOC102554481, LOC134484068, LOC500013,
LOC501038, LOC684841, Loxl1, Lpar1, Lpcat1, Lpl, Lpxn, Lrat, Lrch1, Lrfn4, Lrp3, Lrrc28, Lrrfip1, Lrtm2, Lsp1, Lsr, Ltbp1, Lum, Lxn, Ly6e, Ly96, Lypd1, Lypd8l1, Mab21l3, Macf1,
Macir, Macrod2, Mad2l1, Mafk, Maged1, Maged2, Magee1, Magi3, Magix, Manba, Map1b, Map1lc3a, Map2, Map3k14, Map4k4, Mapre1, Marcks, Mbd2, Mboat1, Mbtps2, Mcam, Mccc1, Mcee, MCHM2, Mcm5,
Mcm7, Mcpt1, Mcpt1l1, Mdh1, Mdm2, Me2, Mecr, Med15, Mef2c, Melk, Meox2, Mesp1, Mest, Mex3b, Mex3c, Mfhas1, Mfsd1, Mfsd2a, Mgll, Mgp, Mgst2, Mims2, Mindy2, Mink1, Mki67,
Mllt10, Mmaa, Mmd2, Mmp12, Mmp16, Mmp2, Mmp23, Mnmip1, Mospd2, Mpeg1, Mprip, Mpst, Mreg, Mrps9, Msln, Msn, Msra, Msrb1, Msrb3, Mt2, Mtap, Mterf2, Mtfp1, Mtfr1, Mtmr12,
Mtmr7, Mturn, Mup4l1, MUP8, Mvp, Mxra8, Myadm, Myh10, Myh7b, Myl12a, Myl9, Myo1c, Myo1f, Myo5a, Myo7b, Myof, Nadk2, Nagk, Naglu, Nags, Nap1l1, Nap1l3, Napsa, Nat8, Nat8f4,
NAT8F6, Nav2, Ncapd2, Ncdn, Nckap1l, Ndn, Ndrg2, Ndufa6, Ndufc1, Ndufv3, Nectin2, Nectin3, Nedd4l, Nedd9, Negr1, Neurl2, Neurl3, Nfe2l2, Nfkb1, Nfkb2, Nhsl3, Niban2, Nipal2, Nipsnap1, Nmnat3,
Nol3, Nono, Nos3, Nox4, Npdc1, Nphp1, Npl, Nptn, Nqo1, Nr1d2, Nr3c1, Nras, Nrep, Nrg1, Nrtn, Nsf, Nudt16, Nup210, Obp3, Ocln, Odc1, Oga, Olfml2a, Olfml2b, Olfml3,
Olr1, Olr59, Orm1, Otc, Otub2, Otulinl, Oxct1, P2ry14, Pabpc1, Pabpc1l2a, Pabpc4, Pafah1b3, Pah, Pak1ip1, Papss1, Papss2, Paqr7, Paqr8, Paqr9, Parp4, Patj, Patz1, Pcdh17, Pcgf5, Pcna,
Pcolce, Pcp4l1, Pdcl3, Pde4b, Pdgfa, Pdgfrb, Pdk1, Pdk3, Pdlim1, Pdlim3, Pdlim4, Pdlim7, Pdp2, Pea15, Pelo, Per2, Pet100, Pex10, Pex11a, Pex16, Pf4, Pfkl, Pfkp, Pgap1, Pgm1,
Phf6, Pi4ka, Piezo1, Pimreg, Pink1, Pip4k2a, Pip4p2, Pitpnm1, Pkd2, Pkia, Pklr, Pla1a, Pla2g12a, Pla2g15, Pla2g4a, PLAC9A, Plau, Plce1, Pld3, Plekhh1, Plin3, Plk4, Plod2, Plpp2, Plscr1,
Pltp, Plxnb1, Pm20d2, Pmepa1, Pmm1, Pmp22, Podxl, Polg2, Rpa2, Polr3g, Postn, Ppia, Ppic, Ppif, Ppl, Ppox, Ppp1r15b, Ppp1r18, Ppp1r27, Ppp1r3b, Ppp1r9b, Ppp2cb, Ppp2r1b, Ppp2r5e, Ppt1,
Pradc1, Prepl, Prickle1, Prkaa1, Prkab1, Prkcb, Prkra, Prmt2, Prmt2ip, Prnp, Prodh1, Prodh2, Prom1, Prr13, Prss35, PRSS43, Prss8, Prtg, Psat1, Psen2, Psip1, Psmb10, Psmb8, Psmb9, Psmg1,
Psmg3, Psph, Tep1, Pter, Ptgfrn, Ptgs2, Pth1r, Ptk2b, Ptk7, Ptn, Ptpn18, Ptprc, Ptprd, Ptpro, Pxdn, Pxmp2, Pycard, Pygb, Qprt, Qsox1, R3hdm2, Rab11a, Rab12, Rab13, Rab1b,
Rab27a, Rab30, Rab31, Rab32, Rab3d, Rab40b, Rac1, Rac2, Rad17, Rai14, Ralb, Ralbp1, Ramp2, Ranbp17, Raph1, Rarb, Rasa3, Rasgef1b, Rasgrp3, Rassf10, Rbbp7, Rbbp8, Rbfa, Rbfox2, Rbms1,
Rcbtb2, Rcl1, Rcn1, Rcn2, Rcor3, Reep1, Reep5, Reep6, Relb, Reln, Rem2, Reps2, Rflnb, Rftn1, Rfx5, Rgs10, Rgs2, Rgs5, Rhbdf1, Rhbdf2, Rhob, Rhoc, Rida, Ripk3, Ripor2,
Rmdn2, Rnase1l2, Rnaseh2a, RNASET2A, Rnd1, Rnf11l2, Rnf8, Rnpepl1, Rock2, Rph3al, Rpl7, Rps6ka3, Rragc, Rras, Rrbp1, Rrm1, RT1-Ba, RT1-CE5, RT1-Da, Rt1-ec2, RT1-M3-1, Rtn1, Rtn4, Rtn4rl1, Rtn4rl2,
S100a10, S100a11, S100a6, S100a8, S1pr1, S1pr2, Samd9l2, Saxo6, Sbspon, Scamp2, Scaper, Scara5, Scn7a, Scpep1, SCPRO2, Scrn2, Sctr, Sdcbp, Sdhaf3, Sds, Sebox, Sec14l2, Sectm1b, Sel1l, Selenom,
Selenon, Selenop, Selenow, Sema3d, Sema4a, Senp2, Serpina3m, Serpina4, Serpina6, Serpina7, Serpinb1a, Serpinb6a, Serpinb9, Serpinh1, Sesn2, Sestd1, Sez6, Sfrp1, Sfxn3, Sfxn5, Sgf29, Sh3bgr, Sh3bgrl3, Sh3bp4, Sh3glb1,
Sh3yl1, Shank3, Shcbp1, Shmt2, Sik2, Siral2, Sirpa, Sirt3, Slc10a1, Slc12a2, Slc13a2, Slc13a4, Slc15a3, Slc16a13, Slc17a2, Slc17a3, Slc18a1, Slc19a2, Slc1a2, Slc20a1, Slc22a23, Slc22a30, Slc22a4, Slc22a7, Slc22a8,
Slc23a2, Slc25a13, Slc25a24, Slc25a25, Slc25a32, Slc25a33, Slc25a4, Slc25a48, Slc26a1, Slc2a5, Slc30a10, Slc34a2, Slc37a4, Slc38a3, Slc38a4, Slc39a6, Slc39a8, Ca1, Slc41a2, Slc43a1, Slc44a1, Slc44a2, Slc44a4, Slc45a3, Slc46a1,
Slc48a1, Slc4a4, Slc66a3, Slc6a12, Slc6a13, Slc6a9, Slc7a1, Slc7a2, Slc7a5, Slc8a1, Slco1a1, Slco1a6, Slco2a1, Slco2b1, Slco3a1, Slfn9, Smc2, Smim22, Smim3, Smoc1, Snap29, Snapc3, Sncg, Snn, Snrnp25,
Snx10, Snx11, Snx18, Soat1, Sod3, Sorbs2, Xdh, Sox17, Sox4, Sox7, Spag9, Sparc, Spata6, Sphk1, Spin2b, Spink1, Spint1, Spns2, Spon1, Spon2, Spp1, Sptan1, Sptbn1, Sqor, Srcap,
Srd5a1, Srd5a3, Sri, Srpx2, St14, St18, St3gal2, St6galnac4, Stac3, Stap2, Stard10, Stard4, Stard5, Stat3, Stat6, Stau2, Steap2, Steap4, Stk17b, Stn1, Strn, Stxbp1, Sucla2, Sult1c2a, Sult1e1,
Dst, Sult2a6, Svil, Synj2, Synpo, Tacc1, Tafa2, Tagln, Tagln2, Tap2, Tapbp, Tax1bp3, Tbc1d1, Tbcel, Tbxas1, Tceal1, Tceal9, TCPM1, Tdo2, Tef, Tfec, Tgfb1, Tgfb2, Tgfb3, Tgfbi,
Tgif1, Tgm2, Thbd, Them7, Thrsp, Thy1, TIC1, Tie1, Timm8a1, Timp1, Timp2, Tjp1, Tkfc, Tlcd3a, Tlcd4, Tln1, Tlnrd1, Tlr1, Tlr8, Tm6sf1, Tmbim7, Tmem106a, Tmem109, Tmem120a, Tmem123,
Tmem132a, Tmem150c, Tmem163, Tmem164, Tmem184b, Tmem184c, Tmem273, Tmem38b, Tmem43, Tmem87b, Tmem98, Tnc, Tnfaip3, Tnfrsf12a, Tnnt2, Tnrc6b, Tns3, Tob2, Tollip, Tom1l2, Topbp1, Tpd52, Tpm2, Tpm3, Tpm4,
Tpmt, Tpst1, Traf3, Trafd1, Trak2, Trhde, Trib1, Trib2, Tril, Trim24, Trim28, Trim32, Trim35, Trim37, Trio, Trip11, Trip6, Tsc22d1, Tspan3, Tspan6, Tspan8, Tspo, Tspyl4, Tssc4, Tsx,
Ttc3, Ttc36, Ttc39b, Tubb5, Tubb6, Tusc3, Twnk, Txk, Txnrd1, Tyro3, Tyrobp, Uap1l1, Ube2n, Ubr3, Ubtd2, Ucp2, Ugcg, Ugt2b1, Ugt2b34l1, Uhrf1, Unc5cl, Unc93b1, Uqcc2, Urad, Uroc1,
Usp2, Usp43, Vasp, Vbp1, Vim, Vipr1, Vldlr, Vopp1, Vstm4, Vwa8, Vwf, Wdr11, Wfdc1, Wfdc21, Wipf1, Wls, Wnt2, Wwc2, Wwc3, Xk, Xpo1, Xtbd1, Yipf3, Ywhah, Ywhaq-ps1,
Ywhaz, Zbtb45, Zc2hc1a, Zdhhc2, Zdhhc23, Zfand5, Zfp275, Zfp322a, Zfp367, Zfp36l2, Zfp496, Zfp592, Zfp655, Zfp664, Zfp703, Zfp770, Zfp933, Zfyve16, Zkscan1, ZMIZ1OS1, Zpr1, Zscan26, Zscan5b, Zwilch, Zwint,
Zyx

Gene set: 7d DAPM
